Gene list: CPC006 NOMO1 6H-prostaglandin a1-1.0
Species: Homo sapiens
Database: Enrichr library LINCS L1000 Chem Pert
Set type: genes differentially expressed after treatment with a drug or compound
Resource: https://clue.io/

Up-regulated or higher (110):
- ADCY2 (adenylate cyclase 2)
- AGRN (agrin)
- ALDH3B1 (aldehyde dehydrogenase 3 family member B1)
- ALOX5AP (arachidonate 5-lipoxygenase activating protein)
- ALPK1 (alpha kinase 1)
- ANKRD12 (ankyrin repeat domain 12)
- API5 (apoptosis inhibitor 5)
- APOA1 (apolipoprotein A1)
- APOF (apolipoprotein F)
- ARHGEF17 (Rho guanine nucleotide exchange factor 17)
- ARHGEF6 (Rac/Cdc42 guanine nucleotide exchange factor 6)
- ARID3B (AT-rich interaction domain 3B)
- ATG3 (autophagy related 3)
- ATP5MJ (ATP synthase membrane subunit j)
- ATP9A (ATPase phospholipid transporting 9A)
- AZI2 (5-azacytidine induced 2)
- BBS10 (Bardet-Biedl syndrome 10)
- BFAR (bifunctional apoptosis regulator)
- BLVRB (biliverdin reductase B)
- BMP7 (bone morphogenetic protein 7)
- CACNA1I (calcium voltage-gated channel subunit alpha1 I)
- CACNB1 (calcium voltage-gated channel auxiliary subunit beta 1)
- CAPN10 (calpain 10)
- CAPN3 (calpain 3)
- CASKIN2 (CASK interacting protein 2)
- CBFA2T2 (CBFA2/RUNX1 partner transcriptional co-repressor 2)
- CCL5 (C-C motif chemokine ligand 5)
- CCND2 (cyclin D2)
- CD81 (CD81 molecule)
- CDK8 (cyclin dependent kinase 8)
- CHCHD7 (coiled-coil-helix-coiled-coil-helix domain containing 7)
- CIRBP (cold inducible RNA binding protein)
- CLN3 (CLN3 lysosomal/endosomal transmembrane protein, battenin)
- CPS1 (carbamoyl-phosphate synthase 1)
- CRB1 (crumbs cell polarity complex component 1)
- CXCR1 (C-X-C motif chemokine receptor 1)
- CXCR3 (C-X-C motif chemokine receptor 3)
- CYB561 (cytochrome b561)
- DCAF11 (DDB1 and CUL4 associated factor 11)
- DCLK1 (doublecortin like kinase 1)
- DDX31 (DEAD-box helicase 31)
- DHX9 (DExH-box helicase 9)
- DKK3 (dickkopf Wnt signaling pathway inhibitor 3)
- DLG4 (discs large MAGUK scaffold protein 4)
- DUSP7 (dual specificity phosphatase 7)
- DYNC1LI2 (dynein cytoplasmic 1 light intermediate chain 2)
- EDNRB (endothelin receptor type B)
- EGFR (epidermal growth factor receptor)
- EHMT1 (euchromatic histone lysine methyltransferase 1)
- EP300 (EP300 lysine acetyltransferase)
- ERLIN1 (ER lipid raft associated 1)
- ETV2 (ETS variant transcription factor 2)
- FAM234B (family with sequence similarity 234 member B)
- FAM8A1 (family with sequence similarity 8 member A1)
- FOXG1 (forkhead box G1)
- GAPDH (glyceraldehyde-3-phosphate dehydrogenase)
- GART (phosphoribosylglycinamide formyltransferase, phosphoribosylglycinamide synthetase, phosphoribosylaminoimidazole synthetase)
- GLRX5 (glutaredoxin 5)
- GOLGA2 (golgin A2)
- GRM1 (glutamate metabotropic receptor 1)
- GYS1 (glycogen synthase 1)
- GZMM (granzyme M)
- HFE (homeostatic iron regulator)
- IGFBP1 (insulin like growth factor binding protein 1)
- IGFBP6 (insulin like growth factor binding protein 6)
- ISYNA1 (inositol-3-phosphate synthase 1)
- ITCH (itchy E3 ubiquitin protein ligase)
- ITGA2B (integrin subunit alpha 2b)
- KCNJ12 (potassium inwardly rectifying channel subfamily J member 12)
- KNOP1 (lysine rich nucleolar protein 1)
- LFNG (LFNG O-fucosylpeptide 3-beta-N-acetylglucosaminyltransferase)
- LPGAT1 (lysophosphatidylglycerol acyltransferase 1)
- MAPKBP1 (mitogen-activated protein kinase binding protein 1)
- MEAK7 (MTOR associated protein MEAK7)
- MFSD1 (major facilitator superfamily domain containing 1)
- MIIP (migration and invasion inhibitory protein)
- MKNK1 (MAPK interacting serine/threonine kinase 1)
- NFIL3 (nuclear factor, interleukin 3 regulated)
- NR2E3 (nuclear receptor subfamily 2 group E member 3)
- NRSN2 (neurensin 2)
- NRTN (neurturin)
- OR10J1 (olfactory receptor family 10 subfamily J member 1)
- OR1D2 (olfactory receptor family 1 subfamily D member 2)
- OTUB1 (OTU deubiquitinase, ubiquitin aldehyde binding 1)
- PGGHG (protein-glucosylgalactosylhydroxylysine glucosidase)
- PMS2P3 (PMS1 homolog 2, mismatch repair system component pseudogene 3)
- POFUT2 (protein O-fucosyltransferase 2)
- PRKX (protein kinase cAMP-dependent X-linked catalytic subunit)
- PROM1 (prominin 1)
- PVR (PVR cell adhesion molecule)
- QKI (QKI, KH domain containing RNA binding)
- RETREG2 (reticulophagy regulator family member 2)
- RFC5 (replication factor C subunit 5)
- SHTN1 (shootin 1)
- SUB1 (SUB1 regulator of transcription)
- TMEM267 (transmembrane protein 267)
- TMPRSS3 (transmembrane serine protease 3)
- TNFRSF11B (TNF receptor superfamily member 11b)
- TNPO2 (transportin 2)
- ZNF443 (zinc finger protein 443)
- ZNF783 (zinc finger protein 783)
- ZNF787 (zinc finger protein 787)
- ZNF79 (zinc finger protein 79)
- ZNHIT2 (zinc finger HIT-type containing 2)
- ZNHIT3 (zinc finger HIT-type containing 3)
- ZNHIT6 (zinc finger HIT-type containing 6)
- ZSCAN12 (zinc finger and SCAN domain containing 12)
- ZSCAN16 (zinc finger and SCAN domain containing 16)
- ZYX (zyxin)
- ZZEF1 (zinc finger ZZ-type and EF-hand domain containing 1)

Down-regulated or lower (107):
ABCC5, ABR, ACOT7, AKAP6, ANKRD36BP2, APAF1, APEH, APOE, AQP7, ARHGAP28, ARHGAP33, ARMH3, ATG13, BAD, BATF, BAZ1B, BMP2, C19orf53, CA12, CACFD1, CBFA2T2, CBX8, CCDC144A, CCL8, CDC42EP4,
CDKN1A, CEP43, CES2, CHIC2, CHP2, CIAPIN1, CNOT4, CNOT6, CNPY2, COL4A3, COLGALT2, COMMD8, COPS8, CTSD, DAXX, DDX5, DFFB, DKC1, DLD, DNAH3, DPT, DRAM1, DSG2, EFCAB14, EIF4EBP1,
ENPP1, ERBB2, EVL, EXOSC5, EXTL1, GMNN, GNL3L, GPR137B, GPR65, GRIA3, HBB, HDGFL3, HGD, IARS2, IGF2BP2, IKBKB, IKBKE, KDM5B, KIF5C, MAPK13, MTCL1, NAXD, NOTCH1, NPRL3, PATJ,
PEBP1, PIK3C2B, PIK3R3, PLS1, POU4F2, POU4F3, PRKCD, PRPF4, PYGL, RAB21, RAD9A, RB1, RECK, RRP1B, SMNDC1, SMYD3, STK38, STX4, TANC2, TES, TLE1, TMEM109, TRAM2, TRPM3, TSPAN4,
WASF3, WASHC3, YJU2, ZKSCAN5, ZMIZ1, ZNF821, ZNF83
